# LJP006 MDAMB231 3H-PF-562271-10

Organism: Homo sapiens
Source: Enrichr library LINCS L1000 Chem Pert
Set type: genes differentially expressed after treatment with a drug or compound
Resource: https://clue.io/

Up-regulated or higher (65):
- CXCL5 (C-X-C motif chemokine ligand 5)
- COL6A1 (collagen type VI alpha 1 chain)
- LARS1 (leucyl-tRNA synthetase 1)
- NPTX2 (neuronal pentraxin 2)
- IFI6 (interferon alpha inducible protein 6)
- PRAME (PRAME nuclear receptor transcriptional regulator)
- LDOC1 (LDOC1 regulator of NFKB signaling)
- MXRA7 (matrix remodeling associated 7)
- PLBD1 (phospholipase B domain containing 1)
- AP3S1 (adaptor related protein complex 3 subunit sigma 1)
- PYCARD (PYD and CARD domain containing)
- HP (haptoglobin)
- PCOLCE (procollagen C-endopeptidase enhancer)
- NGRN (neugrin, neurite outgrowth associated)
- MDFIC (MyoD family inhibitor domain containing)
- OVGP1 (oviductal glycoprotein 1)
- CETN2 (centrin 2)
- SLC4A4 (solute carrier family 4 member 4)
- EIF2S3 (eukaryotic translation initiation factor 2 subunit gamma)
- LPAR6 (lysophosphatidic acid receptor 6)
- GUSBP3 (GUSB pseudogene 3)
- MAN1A1 (mannosidase alpha class 1A member 1)
- ZSCAN18 (zinc finger and SCAN domain containing 18)
- MMP9 (matrix metallopeptidase 9)
- CD59 (CD59 molecule (CD59 blood group))
- SEL1L3 (SEL1L family member 3)
- RUBCNL (rubicon like autophagy enhancer)
- CYFIP2 (cytoplasmic FMR1 interacting protein 2)
- IGFBP5 (insulin like growth factor binding protein 5)
- RASGRP1 (RAS guanyl releasing protein 1)
- DEPTOR (DEP domain containing MTOR interacting protein)
- MAGEA6 (MAGE family member A6)
- CTSB (cathepsin B)
- COL1A2 (collagen type I alpha 2 chain)
- COMP (cartilage oligomeric matrix protein)
- SERPINE2 (serpin family E member 2)
- SMARCA1 (SNF2 related chromatin remodeling ATPase 1)
- TUSC3 (tumor suppressor candidate 3)
- CA12 (carbonic anhydrase 12)
- HLA-DQA1 (major histocompatibility complex, class II, DQ alpha 1)
- ALDH2 (aldehyde dehydrogenase 2 family member)
- ADIRF (adipogenesis regulatory factor)
- MAGEA12 (MAGE family member A12)
- ANO3 (anoctamin 3)
- NUPR1 (nuclear protein 1, transcriptional regulator)
- PRPS2 (phosphoribosyl pyrophosphate synthetase 2)
- MAGEA3 (MAGE family member A3)
- PLS3 (plastin 3)
- ROBO1 (roundabout guidance receptor 1)
- CHMP2A (charged multivesicular body protein 2A)
- ZNF586 (zinc finger protein 586)
- FKBP1B (FKBP prolyl isomerase 1B)
- TSPAN13 (tetraspanin 13)
- GAGE3
- TFPI2 (tissue factor pathway inhibitor 2)
- FHL1 (four and a half LIM domains 1)
- GPM6A (glycoprotein M6A)
- HOXC6 (homeobox C6)
- TSPAN31 (tetraspanin 31)
- HOXC10 (homeobox C10)
- TPGS2 (tubulin polyglutamylase complex subunit 2)
- VWA5A (von Willebrand factor A domain containing 5A)
- ASNS (asparagine synthetase (glutamine-hydrolyzing))
- NLRP2 (NLR family pyrin domain containing 2)
- HMGN3 (high mobility group nucleosomal binding domain 3)

Down-regulated or lower (118):
- A2M (alpha-2-macroglobulin)
- ADM (adrenomedullin)
- ADO (2-aminoethanethiol dioxygenase)
- AREG (amphiregulin)
- ARL4C (ARF like GTPase 4C)
- ATF3 (activating transcription factor 3)
- AZGP1 (alpha-2-glycoprotein 1, zinc-binding)
- BMP2 (bone morphogenetic protein 2)
- BMP4 (bone morphogenetic protein 4)
- BTG1 (BTG anti-proliferation factor 1)
- CCN1 (cellular communication network factor 1)
- CCN2 (cellular communication network factor 2)
- CCNE2 (cyclin E2)
- CCNF (cyclin F)
- CCNJ (cyclin J)
- CCNL1 (cyclin L1)
- CDC25A (cell division cycle 25A)
- CDCA4 (cell division cycle associated 4)
- CDKN1B (cyclin dependent kinase inhibitor 1B)
- CDKN2AIP (CDKN2A interacting protein)
- CEBPB (CCAAT enhancer binding protein beta)
- CHD7 (chromodomain helicase DNA binding protein 7)
- CRABP1 (cellular retinoic acid binding protein 1)
- CXCL8 (C-X-C motif chemokine ligand 8)
- CXCR4 (C-X-C motif chemokine receptor 4)
- DDIT4 (DNA damage inducible transcript 4)
- DDX28 (DEAD-box helicase 28)
- DLX2 (distal-less homeobox 2)
- DNAJB1 (DnaJ heat shock protein family (Hsp40) member B1)
- DTNA (dystrobrevin alpha)
- DUSP4 (dual specificity phosphatase 4)
- DUSP5 (dual specificity phosphatase 5)
- DUSP6 (dual specificity phosphatase 6)
- DYRK2 (dual specificity tyrosine phosphorylation regulated kinase 2)
- E2F2 (E2F transcription factor 2)
- EGR2 (early growth response 2)
- EIF5 (eukaryotic translation initiation factor 5)
- ELF1 (E74 like ETS transcription factor 1)
- EPHA2 (EPH receptor A2)
- FABP7 (fatty acid binding protein 7)
- FASTKD5 (FASTK mitochondrial RNA regulator 5)
- FOSL1 (FOS like 1, AP-1 transcription factor subunit)
- FZD7 (frizzled class receptor 7)
- GADD45B (growth arrest and DNA damage inducible beta)
- GATA6 (GATA binding protein 6)
- GBP1 (guanylate binding protein 1)
- GEM (GTP binding protein overexpressed in skeletal muscle)
- HBEGF (heparin binding EGF like growth factor)
- HES1 (hes family bHLH transcription factor 1)
- IDI1 (isopentenyl-diphosphate delta isomerase 1)
- IER2 (immediate early response 2)
- IER3 (immediate early response 3)
- IER5 (immediate early response 5)
- INSIG1 (insulin induced gene 1)
- IRS2 (insulin receptor substrate 2)
- JAG1 (jagged canonical Notch ligand 1)
- JUNB (JunB proto-oncogene, AP-1 transcription factor subunit)
- KAT6A (lysine acetyltransferase 6A)
- KDM3A (lysine demethylase 3A)
- KLF11 (KLF transcription factor 11)
- KRT6B (keratin 6B)
- LDLR (low density lipoprotein receptor)
- LRIG1 (leucine rich repeats and immunoglobulin like domains 1)
- MAFF (MAF bZIP transcription factor F)
- MATN2 (matrilin 2)
- MCL1 (MCL1 apoptosis regulator, BCL2 family member)
- MED17 (mediator complex subunit 17)
- MYC (MYC proto-oncogene, bHLH transcription factor)
- NAV2 (neuron navigator 2)
- NET1 (neuroepithelial cell transforming 1)
- NFIL3 (nuclear factor, interleukin 3 regulated)
- NFKBIA (NFKB inhibitor alpha)
- NR4A2 (nuclear receptor subfamily 4 group A member 2)
- NRIP1 (nuclear receptor interacting protein 1)
- OGN (osteoglycin)
- PER2 (period circadian regulator 2)
- PFKFB3 (6-phosphofructo-2-kinase/fructose-2,6-biphosphatase 3)
- PFKP (phosphofructokinase, platelet)
- PHLDA2 (pleckstrin homology like domain family A member 2)
- PLK2 (polo like kinase 2)
- PMP22 (peripheral myelin protein 22)
- PNMA1 (PNMA family member 1)
- PTGER4 (prostaglandin E receptor 4)
- PUF60 (poly(U) binding splicing factor 60)
- RBM15 (RNA binding motif protein 15)
- RCOR1 (REST corepressor 1)
- RGS5 (regulator of G protein signaling 5)
- RND3 (Rho family GTPase 3)
- RPP38 (ribonuclease P/MRP subunit p38)
- RYBP (RING1 and YY1 binding protein)
- SERPINB5 (serpin family B member 5)
- SERTAD2 (SERTA domain containing 2)
- SHOX2 (SHOX homeobox 2)
- SIK1 (salt inducible kinase 1)
- SLC20A1 (solute carrier family 20 member 1)
- SLC6A14 (solute carrier family 6 member 14)
- SOX9 (SRY-box transcription factor 9)
- SPINK1 (serine peptidase inhibitor Kazal type 1)
- SPRY2 (sprouty RTK signaling antagonist 2)
- SYNJ2 (synaptojanin 2)
- TACSTD2 (tumor associated calcium signal transducer 2)
- TASOR2 (transcription activation suppressor family member 2)
- TCF7L2 (transcription factor 7 like 2)
- TENT5A (terminal nucleotidyltransferase 5A)
- TGFBR3 (transforming growth factor beta receptor 3)
- TIPARP (TCDD inducible poly(ADP-ribose) polymerase)
- TSC22D2 (TSC22 domain family member 2)
- TUFT1 (tuftelin 1)
- USP6NL (USP6 N-terminal like)
- VCL (vinculin)
- VEGFA (vascular endothelial growth factor A)
- WEE1 (WEE1 G2 checkpoint kinase)
- WSB1 (WD repeat and SOCS box containing 1)
- WWTR1 (WW domain containing transcription regulator 1)
- ZC3H12A (zinc finger CCCH-type containing 12A)
- ZCCHC2 (zinc finger CCHC-type containing 2)
- ZFP36 (ZFP36 zinc finger CCCH-type)
- ZFP36L2 (ZFP36 like 2 zinc finger CCCH-type)
